Organism: Homo sapiens
Source: Harmonizome dataset CMAP Signatures of Differentially Expressed Genes for Small Molecules
Set type: small molecule perturbation
Association: gene-small molecule associations by differential expression of gene following small molecule perturbation
Measurement: gene expression by microarray

Increased expression (97):
PTPN21, ARFRP1, LZTS3, MAPKAPK5-AS1, DST, CASKIN2, TEK, MEGF9, MYO1F, KHSRP, GNL3L, DDX17, USP20, PAX3, HLF, CXCR4, ATM, YY1, SPSB3, RUNX1, PXN, IRF8, FNDC3A, TMEM176A, PLPPR2,
EFNB3, AP3D1, STAT6, TLN2, BMAL1, RRBP1, BCAM, PCDHB6, MAS1, KDM5D, MED1, CHERP, FCN2, RCVRN, DIO2, YIPF6, EPN1, IL15RA, CHST3, SIGLEC5, CCNK, ARHGAP19, NSG2, TAOK2, ID3,
NOX1, CBX2, PIP5K1A, MED18, FAXDC2, PACS1, PTPN7, ZNF460, AKT2, TNK1, TBXT, RPLP2, IL12RB1, NNAT, SLCO1A2, TP53I11, MEFV, DMWD, ENG, CSF1R, KLHL22, HTR1B, CTDSPL, ATXN2L, PRG3,
TMEM143, EHD1, ARHGAP35, ERCC2, SPIN2A, TMF1, PCYT1B, ICAM1, SOX21, PPP4R3A, DTX3, L1CAM, HCFC1R1, DCAF8, ADAM22, ADAP1, PLXNB3, ARID1A, EIF4EBP2, PPP1R10, VRK3, ESR1

Decreased expression (98):
ACTN4, AHSG, AIRIM, ANGPT4, AP1B1, APBB1IP, BACE1, BAGE, BTF3P12, CACNA2D2, CACNG2, CBLN1, CD180, CD19, CD27, CDH22, CHRNG, CILK1, CNGA1, CP, CTLA4, CYP26A1, CYP2B7P, DGAT1, DGCR11,
DYSF, ECE2, ELAPOR1, FBLN5, FGL1, FGR, GAB2, GATA1, GDAP1L1, GDF5, GLRA2, GTF2F2, GTF3C5, H2AC17, IFNA5, IGLL3P, IL13, KBTBD4, KCNA1, KIT, KLHDC8A, KLHL3, KRI1, KRT75, LGALS13,
LUZP2, MAGEA5P, MATK, MFAP2, MS4A6A, MUC2, MXRA5, MYL1, NPPB, OPRD1, OR5I1, OSGIN1, PLAAT4, PNMT, POGLUT1, PPARG, PRDM1, PSG11, RASL11B, RIMBP2, RNF141, RPL10L, RPL23AP7, SCGN, SCUBE3,
SGCG, SIL1, SLC6A11, SLC6A3, SLC8B1, SPRR3, STAG3, STK17B, SYNPO, TMEM165, TMEM254, TNRC6B, TRAC, TRPV5, WNT2, WNT3, XYLT2, ZCCHC10, ZCWPW1, ZDHHC8BP, ZNF134, ZNF180, ZNF639

Gene list: indometacin-262
